CPC017 HT29 6H-trichostatin a-10.0
Homo sapiens, Enrichr library LINCS L1000 Chem Pert

Set type: genes differentially expressed after treatment with a drug or compound
Resource: https://clue.io/

Up-regulated or higher (111):
CEP72, ARHGAP11A, CEP68, PPIG, CTNNA1, ALDH1B1, DMWD, BBIP1, CELSR3, RAB3GAP2, C5, CCND2, AKR1C2, ENSA, VWA7, PAX8, ARRB2, COL18A1, ANGPTL4, ETV2, NEU2, ACAA2, GHR, ACTN1, CCKBR,
GALR2, ARL4C, ALAS1, C1orf35, HTR5A, TEF, MAP3K4, PLS1, CCNA2, GTF2H3, CASQ2, STX1A, HIGD1B, CAT, GRK5, BAP1, MPIG6B, ALDH7A1, PTPRC, ACTN2, CD93, COL1A1, TAF7L, GRK6, ALOX15,
C11orf71, LIMCH1, PRCP, DNAH3, CCNA1, TRIM2, ISOC1, ATAD2, NREP, ZNF451, ELOC, FSHB, DHRS12, GRM1, CD3E, PROS1, BCL7C, ELK1, TJP1, ITGA10, FBXL14, EPOR, BAX, APBB2, CCDC59,
MLF1, CRH, TAF9B, FBXO42, BMP10, GADD45A, MLLT11, SDHAF3, SQOR, CRISP1, CCDC144A, ZNF586, FAM168B, FAM182B, BIRC2, SLC14A2, DST, ABCD1, FOSL2, PLPBP, CPN2, BFSP2, REX1BD, HLA-DRA, ARIH1,
CLDN15, PIN1, PAGR1, CAPN9, NOTCH1, FBXO24, APOE, ACOX3, GTF2E2, ADH5, APBA1

Down-regulated or lower (69):
TAF6, DDIT4, TUBB6, BBIP1, ZNF232, FAM149B1, CROCC, AHSP, DPP6, ARID5B, CDKN1C, ARHGEF12, NOS3, FAM171A1, CYP3A4, ARHGAP25, GPR137, SMNDC1, PRR15L, DMAC2L, DAXX, CYP2A7P1, TNPO2, DNAJB5, GAS2,
FHL1, MYO1F, IFNGR1, CD47, AOX1, EXOSC4, FXR2, CDK5RAP3, ATXN1, CDC42EP2, BAHCC1, ZNF821, ASGR1, CEP43, VPS72, FBXO28, ATP2C1, PPP1CA, DPH5, PSMD10, FEV, NUSAP1, CYFIP2, FERMT2, HR44,
DTNA, CTRB2, MYBL2, EPHA4, HAVCR1, CRIM1, SH3BP5, COA1, HSD17B11, CD6, HFE, TCERG1, NIPSNAP1, AKR7A3, STAT5B, CR2, ALX3, FBLN2, TMCO1
